# Cell-essential genes in T-47D

Organism: Homo sapiens
Source: BioGRID ORCS
Library: CRISPRn (Liu and Brown, 2019) (CRISPRn, knockout, Cas9)
Format: Pool, negative selection
Genes scored: 19256
Analysis: MaGeCK
Hit criterion: Score.3 (FDR) < 0.05
Study: Fei T (2019), PMID 31727847

Hits (528):
HNRNPK, CDK4, MRPS34, RAN, GPN2, EIF6, RPS5, KMT2D, FOXA1, NCAPD2, DUX4, WASHC1, FAU, PUF60, RPL37A, TUBA1B, NDUFA3, UBE2M, KTI12, FAM157A, LONP1, SPDEF, RPS11, MAT2A, RRS1,
PNPT1, SCAP, BANF1, QARS1, CAD, MRPL37, TSR2, RPL23A, SFPQ, WDR82, RACK1, ANAPC2, RPL5, GMPPB, CCT7, PRPF6, PLK1, RPS8, RUVBL1, PFAS, TFAP2C, NOB1, MARS2, ATP6V0C, MRPS30,
PDCD7, INTS9, WDR74, ATP5F1B, MYC, NOP2, PSMB5, PSMB4, POLR2L, CYC1, TOMM40, USP17L15, EMG1, GTF3C5, MRPL57, TUFM, CCND1, RPL17, EXOSC6, SF3B5, RPL18A, EIF4A3, SEC22B, ATP6V0D1, NOTCH2NLA,
GPN1, NPIPA3, PSMB2, PGK1, MRPL17, SDHB, CSNK2B, OSGEP, GOLGA6L22, C1QBP, ESR1, DONSON, RPL27A, RPS28, NDUFAF3, PSMA7, QRICH1, AAMP, ZNHIT2, VPS4A, RPS9, RPL23, RPL35, NPIPB9, EXOSC5,
USP17L12, MRPL9, RAPGEF1, RPL11, RBM17, MRPL34, OIP5, MRPS24, MTOR, LIPT2, VARS2, H3C13, NPLOC4, ECD, RPS10, GATA3, TBC1D3H, RPTOR, GSPT1, ATP6AP1, TFIP11, RNF113A, RUVBL2, FLVCR1, POLR2C,
HSPA5, MRPL53, RPL37, CHEK1, SF3B3, TARS2, ALYREF, H4C14, POP7, SRRM2, NDUFA1, PHF5A, SF3A2, RPS16, ZBTB17, NSMCE3, ELL, TBC1D3C, H3C14, H2AC19, DDX23, POLR3H, SART1, HSCB, PPIAL4E,
NCAPH2, H2AC13, HSPA9, EXOSC4, RPA1, PMPCB, PMF1, NPIPB6, RPL10A, ELAC2, SUPT5H, RTCB, TRMT112, IMPDH2, HCFC1, NDUFS2, EIF2S3, WDR5, CENPA, RPS27, PRPF38A, H2BC21, AURKA, RPP21, SNRNP200,
CDC20, U2AF2, PRPF8, TUBB, NDUFAB1, ACO2, PSMB3, WDR24, SPATA2L, DDB1, DHX8, MED26, GAGE12D, USP17L29, VARS1, SMU1, DYNC1H1, TRRAP, TP53TG3, TONSL, ZNF217, PCNA, MRPL45, PPRC1, KANSL2,
BOLA2, PRMT5, ALG1, RPSA, CHAF1A, EIF3CL, IPO9, GPS1, MCM4, MRPL15, LAMTOR2, RPL18, SLC51A, PSMA5, WDR77, DNAJC11, RPL9, VPS28, SDHA, RPL8, GADD45GIP1, HNRNPU, POLR1B, PSMD7, THAP11,
CREBBP, UBA1, HUWE1, HEATR5B, IPO13, NDUFB10, MRPL4, DDX41, U2AF1, NUP133, MED30, NUP62, MRPL28, CPSF1, YAP1, PRELID1, MELTF, RRP9, PSMB1, ELP6, GLI4, MED11, GFER, AATF, ELP1,
ALG2, MBD3L5, UBA3, DDX51, RPS15, USP17L25, NOP10, MED9, STXBP3, SSU72, COX10, PGD, EIF1AX, VCP, GTF2H3, IARS2, XRCC3, GUK1, TCP1, ATP1A1, CIAO1, FNTA, HIRA, KAT5, PLEKHO1,
PSMB6, PMPCA, WDR43, TRPS1, DHX33, CGB8, EIF2B5, NAPA, AARS2, EIF3G, GOLGA6A, PPP1R15B, NELFB, LMLN, DNAAF10, USP17L24, WDR12, URB2, PET117, MRPL3, ABHD11, H2BC18, HAPLN2, POP1, SNRPD1,
PHB2, MARS1, HGS, LLGL2, DDX56, ZDHHC19, LMO4, SP2, NOA1, UPF1, DCAF1, NDUFB11, NPIPA8, DHPS, CSTF1, MRPL10, BUD31, TIGD3, HAUS7, PPP1R12A, PRPF31, HSPE1, TRERF1, EEF1A1, SMC4,
NIP7, HAUS1, HNRNPL, MRPS5, BCS1L, SULT1A3, CSE1L, HAUS5, RPL7A, ATIC, RBM39, SARS2, SAP18, RRM1, RFC3, TBC1D3B, AGAP5, PGAM1, AURKB, NELFCD, NUDCD3, RPL19, AFG2B, OGT, TRAPPC1,
PXN, MTFMT, EARS2, LRSAM1, VPS29, GOLGA6L6, MATR3, POLR3K, IBA57, PRPF19, DHX37, TBCD, MAF1, PRAMEF6, H2BC6, NUP98, DHX30, NARS1, MRPL41, PDCD2, MRPL18, SRP72, PFN1, SGF29, TACC3,
XPO6, RNF168, PPP2CA, POLG2, FAM157B, RPL36, EXOSC10, NDUFC1, MRPS21, SSRP1, YARS2, MFN2, NPIPA1, RAPGEFL1, GAGE2A, DUSP3, ATP5ME, BCAN, TEX10, SCD, NHP2, NDUFB8, PFDN2, MRPL11, CCT6A,
CNOT3, GAGE4, RPL13A, ADSL, SNX21, POLR1A, LSM2, UBE2C, NUP93, SF3B1, PSMC2, CUL3, DNM1L, DROSHA, PRPF38B, NAA30, TBC1D3, NPIPB5, DOLK, NDUFS3, PSMD3, SENP5, MRPL12, POLR2E, RNPC3,
PPP1R10, SON, LEMD3, VMA22, NFU1, AFG2A, GRPEL1, DLD, PRMT1, PRPF4, WARS1, UQCRC1, MAU2, KDSR, TSEN54, DHDDS, NBPF10, RPL4, PPAT, ISCA2, NDUFA9, WDR75, RPN1, COQ4, HLA-C,
PSMA2, PHKG1, NSUN4, POLG, NFS1, ATP5F1D, OR4F3, BRPF1, POLR2I, SUPV3L1, PAM16, PPP2R1A, PISD, ABCB7, FKBPL, SKA2, MASTL, RPS2, XRCC6, ATAD3A, RBM8A, POLR3E, HSPA8, ZBTB11, SNAPC2,
KLK6, BRF2, RAD51D, CHCHD1, COPB1, SEM1, PPP4C, GAPDH, LRCH3, TEN1, TBCB, LAS1L, KCMF1, SNRNP25, COPA, MCM5, RPS4X, VMP1, KDM3B, MYLK2, GET4, PUM1, PREB, MRPL23, KARS1,
NOL10, UTP4, SNRPD2, H3C11, TIMM50, SKIC3, ABCE1, NUS1, KDM1A, LIAS, GINS2, RPL26, EIF2B2, NOMO3, IARS1, FADD, TPT1, TUBB4B, GFPT1, TFAP2A, SNF8, SLC6A12, GTF2H4, NCBP2, SRBD1,
LSM8, RSAD1, FARSA

Cells: T-47D (Breast Cancer Cell Line)
Setup: Timecourse, 21 Days
Phenotype: cell proliferation
